# LJP006 SKBR3 24H-CHIR-99021-3.33

Organism: Homo sapiens
Source: Enrichr library LINCS L1000 Chem Pert
Set type: genes differentially expressed after treatment with a drug or compound
Resource: https://clue.io/

Up-regulated or higher (33):
- LSM7 (LSM7 homolog, U6 small nuclear RNA and mRNA degradation associated)
- ZNF91 (zinc finger protein 91)
- RUBCNL (rubicon like autophagy enhancer)
- FABP5 (fatty acid binding protein 5)
- IL1RN (interleukin 1 receptor antagonist)
- LTB (lymphotoxin beta)
- SLC39A8 (solute carrier family 39 member 8)
- DHRS2 (dehydrogenase/reductase 2)
- HRH1 (histamine receptor H1)
- GNAS (GNAS complex locus)
- MCOLN1 (mucolipin TRP cation channel 1)
- ANKRD12 (ankyrin repeat domain 12)
- P2RX5 (purinergic receptor P2X 5)
- TRBC1 (T cell receptor beta constant 1)
- PCDH9 (protocadherin 9)
- VCAM1 (vascular cell adhesion molecule 1)
- SLC16A1 (solute carrier family 16 member 1)
- SPRR1B (small proline rich protein 1B)
- CDK6 (cyclin dependent kinase 6)
- TDO2 (tryptophan 2,3-dioxygenase)
- PRSS21 (serine protease 21)
- ANKRD36B (ankyrin repeat domain 36B)
- RELB (RELB proto-oncogene, NF-kB subunit)
- DMXL2 (Dmx like 2)
- SYNCRIP (synaptotagmin binding cytoplasmic RNA interacting protein)
- PRKACB (protein kinase cAMP-activated catalytic subunit beta)
- DCLRE1C (DNA cross-link repair 1C)
- TNFSF10 (TNF superfamily member 10)
- IL32 (interleukin 32)
- SLPI (secretory leukocyte peptidase inhibitor)
- CCL18 (C-C motif chemokine ligand 18)
- FEZ1 (fasciculation and elongation protein zeta 1)
- S100A2 (S100 calcium binding protein A2)

Down-regulated or lower (95):
AGR2 AHR AKAP7 ANGPT2 ATF3 ATP1A2 BAMBI BCL6 BTG1 BTN3A2 C3 CAP2 CCN2 CD99 CDC42EP3 CEACAM6 CHRDL1 CITED2 CLC COL14A1 CPE CRABP2 CRYBG1 CTSH CYP4B1
DUSP2 DUSP4 EAPP EFEMP1 EIF1AY EPS8 FBLN1 FGG FLRT2 FST FZD10 GARRE1 GAS1 GBP2 GLRX GRB7 GSN GULP1 ID4 IER3 IGKV4-1 IGL INHBB ITM2A KANK1
KLHDC2 KRT15 KRT23 LCN2 LYPD1 MAFF MARCKSL1 MATN2 MEF2C MPZL2 NRN1 OBSL1 PADI2 PCCA PDGFD PEG3 PLPP3 PTN PTPN13 PYGL RAP1GAP RCAN1 RGCC RPS4Y1 RTN2
S100P SCGB2A1 SCGB2A2 SIK1 SLC2A3 SORBS2 SPAG4 SPRY1 SPTSSA SSPN TFF3 TGFB3 TMEM50A TNNT1 TXNIP TXNRD1 WDTC1 WEE1 WIF1 YPEL5
